Organism: Homo sapiens
Source: Enrichr library LINCS L1000 Chem Pert
Set type: genes differentially expressed after treatment with a drug or compound
Resource: https://clue.io/

Up-regulated or higher (42):
- ADD3 (adducin 3)
- AFF1 (ALF transcription elongation factor 1)
- ALDH5A1 (aldehyde dehydrogenase 5 family member A1)
- ANOS1 (anosmin 1)
- ATF3 (activating transcription factor 3)
- BST2 (bone marrow stromal cell antigen 2)
- CCL5 (C-C motif chemokine ligand 5)
- CD40 (CD40 molecule)
- CFH (complement factor H)
- CRIP2 (cysteine rich protein 2)
- CST6 (cystatin E/M)
- CXADR (CXADR cell adhesion molecule)
- DLK1 (delta like non-canonical Notch ligand 1)
- EPN2 (epsin 2)
- GRB7 (growth factor receptor bound protein 7)
- H2AC6 (H2A clustered histone 6)
- HAPLN1 (hyaluronan and proteoglycan link protein 1)
- IGF2BP3 (insulin like growth factor 2 mRNA binding protein 3)
- IGFBP2 (insulin like growth factor binding protein 2)
- IL6ST (interleukin 6 cytokine family signal transducer)
- KAT6B (lysine acetyltransferase 6B)
- KCNMA1 (potassium calcium-activated channel subfamily M alpha 1)
- KDM3A (lysine demethylase 3A)
- LRP4 (LDL receptor related protein 4)
- MAGEA3 (MAGE family member A3)
- MAGEA6 (MAGE family member A6)
- MXI1 (MAX interactor 1, dimerization protein)
- NTRK2 (neurotrophic receptor tyrosine kinase 2)
- PDCD4 (programmed cell death 4)
- PDE8B (phosphodiesterase 8B)
- PIP (prolactin induced protein)
- PLPP3 (phospholipid phosphatase 3)
- RAPGEF2 (Rap guanine nucleotide exchange factor 2)
- RNASET2 (ribonuclease T2)
- SASH1 (SAM and SH3 domain containing 1)
- SLC1A1 (solute carrier family 1 member 1)
- TFAP2C (transcription factor AP-2 gamma)
- TM4SF1 (transmembrane 4 L six family member 1)
- TOMM20 (translocase of outer mitochondrial membrane 20)
- UQCRH (ubiquinol-cytochrome c reductase hinge protein)
- VTCN1 (V-set domain containing T cell activation inhibitor 1)
- WNT5A (Wnt family member 5A)

Down-regulated or lower (39):
AMIGO2, APP, ARHGDIA, CASP2, CD9, CDC20, CDC42, CDC42SE1, CTSZ, CXCL8, EMP1, EREG, F3, FCER1A, H4C3, HPGD, ID1, IGHM, IGLJ3, LUM, PLS3, POSTN, PTPRO, RCAN2, S100A10,
S100A2, SERPINA1, SERPINF1, SFRP4, SH3BP4, SLC20A1, SPP1, SQLE, TAX1BP3, TIMP3, TMEM176A, TMEM176B, TPM4, YWHAE

Gene set: LJP005 SKBR3 3H-buparlisib-0.12
